Organism: Homo sapiens
Source: Harmonizome dataset CMAP Signatures of Differentially Expressed Genes for Small Molecules
Set type: small molecule perturbation
Association: gene-small molecule associations by differential expression of gene following small molecule perturbation
Measurement: gene expression by microarray

Increased expression (100):
BFSP1 PCDH12 RPL10 MUC3A ELL ACOX3 SLCO2A1 HNMT PYCR1 AGPAT4 SMAD3 PHACTR2 KRT37 STRN3 KHSRP ZER1 SIDT1 CST4 CSHL1 AP2B1 TAF5L ITGB1 LRP3 PRPF18 SCD5
HOXC10 TIAM1 LIMK1 BICC1 CDK16 PAFAH2 TLN2 WNT16 STS ANP32A-IT1 DGKE TLX2 RGS4 REST SP100 SMPD2 CCDC28B NR2F2 SUSD4 DEPP1 KBTBD11 MAP3K12 IFNA17 BEGAIN KLK10
PXMP4 BMP4 PLK3 CHST8 BUB1 ATP8B2 LINC00260 SLC1A4 CEP164 TFCP2 PER3 GPR85 NGF INPP4A RBL2 TMEM209 SMAD5 GRK2 RGS12 PKNOX2 CNIH3 PPP4R4 XPNPEP3 PRKCA LIG3
NF1 IFI44L BCL2L13 RGCC PRKRIP1 HOXB5 PTPRB TGFA CLN6 ALPK1 RUNX1 GIT1 EPM2A MUC3B PCDH11Y ZNF629 STX2 CHRNA3 LYPD3 IQCE SLITRK5 SENP6 ZBTB43 ZFHX3 RNF5

Decreased expression (95):
- ZNF408 (zinc finger protein 408)
- TPRA1 (transmembrane protein adipocyte associated 1)
- APBB3 (amyloid beta precursor protein binding family B member 3)
- RECQL4 (RecQ like helicase 4)
- LMCD1 (LIM and cysteine rich domains 1)
- GDAP1 (ganglioside induced differentiation associated protein 1)
- ZNF160 (zinc finger protein 160)
- XYLT2 (xylosyltransferase 2)
- NMB (neuromedin B)
- STK16 (serine/threonine kinase 16)
- CAPN5 (calpain 5)
- C1orf159 (chromosome 1 open reading frame 159)
- IRF2BP1 (interferon regulatory factor 2 binding protein 1)
- PAQR6 (progestin and adipoQ receptor family member 6)
- XRCC2 (X-ray repair cross complementing 2)
- ASCC2 (activating signal cointegrator 1 complex subunit 2)
- SLC17A5 (solute carrier family 17 member 5)
- ZDHHC11 (zDHHC palmitoyltransferase 11)
- LOC100272216
- SPEG (striated muscle enriched protein kinase)
- TRIM45 (tripartite motif containing 45)
- CXCL3 (C-X-C motif chemokine ligand 3)
- TRMT61A (tRNA methyltransferase 61A)
- CAPN15 (calpain 15)
- ECM1 (extracellular matrix protein 1)
- RUSC2 (RUN and SH3 domain containing 2)
- ZMAT5 (zinc finger matrin-type 5)
- MED18 (mediator complex subunit 18)
- PLA2G15 (phospholipase A2 group XV)
- ZNF83 (zinc finger protein 83)
- RNF25 (ring finger protein 25)
- PLXNA3 (plexin A3)
- MAPK12 (mitogen-activated protein kinase 12)
- GCNT2 (glucosaminyl (N-acetyl) transferase 2 (I blood group))
- OSR2 (odd-skipped related transciption factor 2)
- PTDSS2 (phosphatidylserine synthase 2)
- CLSPN (claspin)
- H2AC11 (H2A clustered histone 11)
- SUZ12P1 (SUZ12 pseudogene 1)
- HIRA (histone cell cycle regulator)
- SAMD9 (sterile alpha motif domain containing 9)
- TXLNG (taxilin gamma)
- GNAZ (G protein subunit alpha z)
- SLC22A4 (solute carrier family 22 member 4)
- PCYT2 (phosphate cytidylyltransferase 2, ethanolamine)
- WNT10B (Wnt family member 10B)
- ZNF215 (zinc finger protein 215)
- CCL20 (C-C motif chemokine ligand 20)
- KCNMB3 (potassium calcium-activated channel subfamily M regulatory beta subunit 3)
- ROBO3 (roundabout guidance receptor 3)
- C11orf71 (chromosome 11 open reading frame 71)
- UBQLN4 (ubiquilin 4)
- RPP25 (ribonuclease P/MRP subunit p25)
- MAST3 (microtubule associated serine/threonine kinase 3)
- SPATA7 (spermatogenesis associated 7)
- ISYNA1 (inositol-3-phosphate synthase 1)
- NUS1P3 (NUS1 pseudogene 3)
- TUBG2 (tubulin gamma 2)
- HOXC5 (homeobox C5)
- PLEKHF1 (pleckstrin homology and FYVE domain containing 1)
- CDK3 (cyclin dependent kinase 3)
- CNNM4 (cyclin and CBS domain divalent metal cation transport mediator 4)
- BRAF (B-Raf proto-oncogene, serine/threonine kinase)
- TBC1D17 (TBC1 domain family member 17)
- ACTG2 (actin gamma 2, smooth muscle)
- ACSF2 (acyl-CoA synthetase family member 2)
- PPP4R3B (protein phosphatase 4 regulatory subunit 3B)
- AGPAT3 (1-acylglycerol-3-phosphate O-acyltransferase 3)
- RIN1 (Ras and Rab interactor 1)
- SYTL2 (synaptotagmin like 2)
- KIAA0894
- SIX1 (SIX homeobox 1)
- B3GNT3 (UDP-GlcNAc:betaGal beta-1,3-N-acetylglucosaminyltransferase 3)
- PILRB (paired immunoglobin like type 2 receptor beta)
- AP1AR (adaptor related protein complex 1 associated regulatory protein)
- DYNC1I1 (dynein cytoplasmic 1 intermediate chain 1)
- LPAR6 (lysophosphatidic acid receptor 6)
- LRRC14 (leucine rich repeat containing 14)
- ZNF107 (zinc finger protein 107)
- H2BC7 (H2B clustered histone 7)
- APH1B (aph-1B gamma-secretase subunit)
- ZNF189 (zinc finger protein 189)
- IL17RA (interleukin 17 receptor A)
- KATNIP (katanin interacting protein)
- ABTB2 (ankyrin repeat and BTB domain containing 2)
- KLHL3 (kelch like family member 3)
- PLEKHO2 (pleckstrin homology domain containing O2)
- MPP3 (MAGUK p55 scaffold protein 3)
- ASAP1-IT1 (ASAP1 intronic transcript 1)
- AUH (AU RNA binding methylglutaconyl-CoA hydratase)
- OLFML2A (olfactomedin like 2A)
- HOXC13 (homeobox C13)
- ANXA2P3 (annexin A2 pseudogene 3)
- DDX31 (DEAD-box helicase 31)
- ZBED8 (zinc finger BED-type containing 8)

Set: aztreonam-2118
